Gene list: BRD-K69840642_HDAC6 inhibitor ISOX_HA1E_6.0_h_10.0_um
Species: Homo sapiens
Database: Harmonizome dataset LINCS L1000 CMAP Signatures of Differentially Expressed Genes for Small Molecules
Set type: small molecule perturbation
Association: gene-small molecule associations by differential expression of gene following small molecule perturbation
Measurement: gene expression by L1000 assay

Increased expression (174):
NPC1, DNAJB9, AGTPBP1, PLAAT3, FDFT1, ANOS1, SGCE, SPP1, CDH1, CALM1, WFS1, CFD, PBXIP1, DUSP5, TUFT1, ANKS1A, HSPA1A, 1060P11.3, KCTD12, IDI1, ELOVL5, THBS2, EZR, MEF2A, AVPI1,
GPD1L, ZNF277, SPARC, EML4, PEG10, PIP4K2C, HGF, BAMBI, FABP5, UCP2, HES1, MSMO1, DHCR7, HPCAL1, ITM2A, TKTL1, DNAJB1, ADH1B, ACOT7, MAP1LC3B, CYB5R1, NHERF1, TSPAN13, CCND3, GCH1,
SNN, EDNRB, CPD, PRKAR2B, S100P, SIK1, CDKN1C, ASMTL, CAV2, TBXA2R, PLAAT4, CRISPLD2, LIPA, PTPN1, MPC1, ARL3, PMAIP1, MAPRE2, STN1, DEPTOR, G0S2, CAMK2N1, DYRK2, DDIT4, ROGDI,
PLA2G15, SERPINE2, DCN, PEG3, STOM, TOB1, NR4A2, TYROBP, CD55, SRPK2, SRGN, RAD9A, TIMP3, NFIL3, TMT1A, FADS3, PLIN2, MLF1, YES1, CHMP1B, MTSS1, ADRB2, POLB, PDLIM3, CDKN1A,
CD3D, DKK3, HECA, SRD5A1, FHL1, RAP1GAP, HSD11B1, STX7, SLC38A1, STXBP1, KAZN, GATA2, MFAP3L, RAB31, ZNF331, SCD, RGS2, NOSIP, GRK5, OSR2, ENAH, AQP3, GPX3, TBPL1, SLC30A1,
LPIN1, WIPI1, PTGDS, DNAJC6, PSENEN, ABCG2, ACTG2, WDR47, MTUS1, SH3BP5, TM7SF2, ALOX5, PID1, ENPP1, RGS10, PDE6D, SERPINB9, ZFP36, FAM107A, COBL, NEBL, EDNRA, SCPEP1, ANKRD46, AGT,
IFI6, INSIG1, NLRP2, LGMN, GALNT3, ARHGAP29, FKBP1A, GLRX, G6PD, OSBPL8, MT1X, FYN, TSPAN7, DYRK3, CD24, IGFBP5, HMGCR, ARHGEF4, MNAT1, TPD52L1, LGALS3, CA2, TPPP3, SLC1A1

Decreased expression (135):
- KIF4A (kinesin family member 4A)
- EREG (epiregulin)
- TGFB1I1 (transforming growth factor beta 1 induced transcript 1)
- DCK (deoxycytidine kinase)
- DRAM1 (DNA damage regulated autophagy modulator 1)
- SPAG7 (sperm associated antigen 7)
- TACC3 (transforming acidic coiled-coil containing protein 3)
- ARID1A (AT-rich interaction domain 1A)
- NSD2 (nuclear receptor binding SET domain protein 2)
- EMP3 (epithelial membrane protein 3 (MAM blood group))
- KRT6B (keratin 6B)
- EIF5 (eukaryotic translation initiation factor 5)
- MAFF (MAF bZIP transcription factor F)
- TYRP1 (tyrosinase related protein 1)
- CDK2AP1 (cyclin dependent kinase 2 associated protein 1)
- NRIP1 (nuclear receptor interacting protein 1)
- GTSE1 (G2 and S-phase expressed 1)
- XBP1 (X-box binding protein 1)
- ASPM (assembly factor for spindle microtubules)
- FOSL1 (FOS like 1, AP-1 transcription factor subunit)
- MCM2 (minichromosome maintenance complex component 2)
- HAS2 (hyaluronan synthase 2)
- SRSF5 (serine and arginine rich splicing factor 5)
- ATF5 (activating transcription factor 5)
- MICALL1 (MICAL like 1)
- SETBP1 (SET binding protein 1)
- HOXA10 (homeobox A10)
- KEAP1 (kelch like ECH associated protein 1)
- HOXB6 (homeobox B6)
- SLC7A1 (solute carrier family 7 member 1)
- JADE2 (jade family PHD finger 2)
- CYREN (cell cycle regulator of NHEJ)
- KRT6A (keratin 6A)
- EFS (embryonal Fyn-associated substrate)
- STAG2 (STAG2 cohesin complex component)
- ECPAS (Ecm29 proteasome adaptor and scaffold)
- PARVB (parvin beta)
- TLCD3A (TLC domain containing 3A)
- ZBED1 (zinc finger BED-type containing 1)
- LRRC41 (leucine rich repeat containing 41)
- BEX1 (brain expressed X-linked 1)
- KLK10 (kallikrein related peptidase 10)
- SORBS3 (sorbin and SH3 domain containing 3)
- EGFR (epidermal growth factor receptor)
- SLCO1B3 (solute carrier organic anion transporter family member 1B3)
- HDGF (heparin binding growth factor)
- PTPN12 (protein tyrosine phosphatase non-receptor type 12)
- CREBBP (CREB binding lysine acetyltransferase)
- SENP6 (SUMO specific peptidase 6)
- PCLAF (PCNA clamp associated factor)
- HSD17B11 (hydroxysteroid 17-beta dehydrogenase 11)
- S100A2 (S100 calcium binding protein A2)
- HOXC6 (homeobox C6)
- GSPT2 (G1 to S phase transition 2)
- PTX3 (pentraxin 3)
- SHCBP1 (SHC binding and spindle associated 1)
- PBK (PDZ binding kinase)
- TFAP2A (transcription factor AP-2 alpha)
- CCNB2 (cyclin B2)
- SUV39H1 (SUV39H1 histone lysine methyltransferase)
- PMF1 (polyamine modulated factor 1)
- CTSO (cathepsin O)
- LOX (lysyl oxidase)
- TOP2A (DNA topoisomerase II alpha)
- HOXB7 (homeobox B7)
- GABPB1 (GA binding protein transcription factor subunit beta 1)
- GSTO1 (glutathione S-transferase omega 1)
- CCND1 (cyclin D1)
- COMT (catechol-O-methyltransferase)
- PLK1 (polo like kinase 1)
- FHL2 (four and a half LIM domains 2)
- TYMS (thymidylate synthetase)
- RBMX (RNA binding motif protein X-linked)
- UBE3A (ubiquitin protein ligase E3A)
- MOK (MOK protein kinase)
- LMNB2 (lamin B2)
- KRT14 (keratin 14)
- WEE1 (WEE1 G2 checkpoint kinase)
- NUP62 (nucleoporin 62)
- NMT1 (N-myristoyltransferase 1)
- IRAK1 (interleukin 1 receptor associated kinase 1)
- PAX8 (paired box 8)
- MYC (MYC proto-oncogene, bHLH transcription factor)
- TNS3 (tensin 3)
- FAM193A (family with sequence similarity 193 member A)
- USP22 (ubiquitin specific peptidase 22)
- ECT2 (epithelial cell transforming 2)
- IGFBP6 (insulin like growth factor binding protein 6)
- PHIP (PHIP subunit of CUL4-Ring ligase complex)
- PI3 (peptidase inhibitor 3)
- SPC25 (SPC25 component of NDC80 kinetochore complex)
- KLK11 (kallikrein related peptidase 11)
- MCM5 (minichromosome maintenance complex component 5)
- SUMO3 (small ubiquitin like modifier 3)
- MLLT11 (MLLT11 transcription factor 7 cofactor)
- AURKA (aurora kinase A)
- RAB13 (RAB13, member RAS oncogene family)
- ATF1 (activating transcription factor 1)
- PARP2 (poly(ADP-ribose) polymerase 2)
- KPNB1 (karyopherin subunit beta 1)
- GSAP (gamma-secretase activating protein)
- DKK1 (dickkopf Wnt signaling pathway inhibitor 1)
- HOXB2 (homeobox B2)
- SON (SON DNA and RNA binding protein)
- MEPCE (methylphosphate capping enzyme)
- POLE2 (DNA polymerase epsilon 2, accessory subunit)
- HNRNPDL (heterogeneous nuclear ribonucleoprotein D like)
- PTBP1 (polypyrimidine tract binding protein 1)
- CBR3 (carbonyl reductase 3)
- KIF18B (kinesin family member 18B)
- DEK (DEK proto-oncogene)
- MAPK1IP1L (mitogen-activated protein kinase 1 interacting protein 1 like)
- MSL1 (MSL complex subunit 1)
- TUBGCP3 (tubulin gamma complex component 3)
- MECOM (MDS1 and EVI1 complex locus)
- STAT6 (signal transducer and activator of transcription 6)
- ANP32B (acidic nuclear phosphoprotein 32 family member B)
- FBXO5 (F-box protein 5)
- MKI67 (marker of proliferation Ki-67)
- ZWINT (ZW10 interacting kinetochore protein)
- MET (MET proto-oncogene, receptor tyrosine kinase)
- MRPS2 (mitochondrial ribosomal protein S2)
- LANCL2 (LanC like glutathione S-transferase 2)
- WDR13 (WD repeat domain 13)
- GBE1 (1,4-alpha-glucan branching enzyme 1)
- POLR2A (RNA polymerase II subunit A)
- RCN1 (reticulocalbin 1)
- KIF23 (kinesin family member 23)
- NFKB1 (nuclear factor kappa B subunit 1)
- HOXA5 (homeobox A5)
- NFKBIA (NFKB inhibitor alpha)
- UBE2Z (ubiquitin conjugating enzyme E2 Z)
- PUF60 (poly(U) binding splicing factor 60)
- FOXM1 (forkhead box M1)
- UBE2C (ubiquitin conjugating enzyme E2 C)
